CPC020 A375 6H-BRD-K53308430-10.0
Homo sapiens, Enrichr library LINCS L1000 Chem Pert

Set type: genes differentially expressed after treatment with a drug or compound
Resource: https://clue.io/

Up-regulated or higher (46):
ABCB6 ACSBG1 AKAP13 ALMS1 ALOX5AP AOX1 APOE ATN1 BCKDHB CARMIL1 CCL5 CD80 CDC14B CLU CYLD DIPK2B ENPP1 ENSA FKBP1A FTSJ1 GYS1 HTR5A ID4 IDH1 IDH3A
IFT122 ITGA8 ITIH3 KBTBD11 KRIT1 KRT31 MIA2 MRPL24 NFIB NPAS1 OLFML2B P2RY14 P2RY2 PMAIP1 PPP2R5D RAC2 RBCK1 SHC1 STX1A SYNRG TMEM230

Down-regulated or lower (4):
- CORIN (corin, serine peptidase)
- DCTN5 (dynactin subunit 5)
- FAM120A (family with sequence similarity 120 member A)
- PTPRK (protein tyrosine phosphatase receptor type K)
